Gene list: S100A10
Organism: Homo sapiens
Source: Harmonizome dataset CM4AI KOLF21J CRISPRi Gene Perturbation Atlas
Set type: gene perturbation
Association: gene-gene perturbation associations by differential expression of gene A following perturbation of gene B
Measurement: gene expression by RNA-seq
S100 calcium binding protein A10. The protein encoded by this gene is a member of the S100 family of proteins containing 2 EF-hand calcium-binding motifs. S100 proteins are localized in the cytoplasm and/or nucleus of a wide range of cells, and involved in the regulation of a number of cellular processes such as cell cycle progression and differentiation. S100 genes include at least 13 members which are located as a cluster on chromosome 1q21. This protein may function in exocytosis and endocytosis. [provided by RefSeq, Jul 2008] (NCBI Entrez Gene Database, 6281)

Increased expression (210):
OR5H6, MS4A4A, NPPC, EPAS1, EGFL6, SPINK4, SPINK6, TXNDC8, NDST4, SLC6A4, DNAJC5G, CSRP3, FAM153A, P2RY2, P2RY8, TAS2R3, NTRK1, SIX3, RNF17, ENPP7, MILR1, AZGP1, SIRPB2, EDDM3A, ZNF324B,
SOWAHB, S100A2, GNRHR, OR51T1, MPL, SLC39A12, BIRC3, TAL2, MFAP5, SH2D7, KCNJ9, PLCH2, ASB12, NFAM1, SSTR5, SFXN3, GYPB, ACY3, PRB4, STRIT1, RAG2, YIPF7, TAS2R60, STX11, PKD2L1,
PDF, SLC2A5, TMPRSS6, DDC, PHF24, CFAP65, FAM240A, CPNE8-AS1, LOC124902436, GSG1L2, TEX46, SPEM2, DUSP29, OPRPN, IMPG2, SMTNL1, MAGIX, CXCL16, NR1I3, LOC124903317, FCGR2B, HPR, NXPE1, ITK, TRIM60,
ZIC4, OVOL3, PIWIL1, KCND3, F5, ARL14EPL, LRRN4CL, LTF, FAM131C, C6, ALG10B, PTGDR2, GPR12, TCF21, IL19, IL12A, ECM1, DHH, RGCC, CSF3R, PRR15L, P2RX2, ABCA13, GH1, COL6A5,
FGF16, WFDC10A, ANKRD62, TAT, EDN2, RESP18, FNDC8, GCOM1, SMIM23, DGCR6, FAM163A, HGFAC, PLA2G4D, WFDC5, RORC, FCN3, PCDHGA4, FCN1, SAMD5, TPPP3, IRX5, ZNF503, ADAP1, ADCY10, WFDC11,
GRM6, ESPNL, SMCO3, GOLGA8R, GALNTL5, DDX53, OR52N5, PNLDC1, CFB, NMBR, OR14A2, ACSM2B, PIK3R6, PRH2, TTC36, FRMPD1, TGM2, SLX1A, MPP4, CLEC1A, DCT, NT5C1B, PPP1R3G, POU3F4, GOLGA6L7,
ETV7, IGFL4, CBR4, PNN, PCED1B, MESP1, IRF2-DT, C3orf52, RGN, MATCAP2, VASN, ERAP1, UQCR11, NPIPA5, MBOAT4, CLCNKB, PHF21A, ZNF433, ZNF780B, ASPN, GMFG, SLC22A23, TBC1D12, RNF130, MARCHF2,
TARBP1, KLF4, APEX1, KLHL32, TNFRSF11B, TPPP2, SP140, CRIP2, MPPED1, PRDM7, ENPP3, EXTL1, MYO7A, TTC16, SLC45A4, RHOBTB1, SERPINE3, CYP26A1, TMEM35B, REC8, L3MBTL2, MCU, DVL2, SETD2, DISP3,
MPND, CCDC90B, SLC66A2, ZNF142, PABIR2, UIMC1, AMMECR1L, CHD1, ZNF442, PPP1R3C

Decreased expression (107):
C20orf204 TTLL2 IDUA CRYGB FAM181B TSPAN8 DSPP SPDYE2B BIN2 TRMT2A CLIC5 ARHGEF15 MUSK SGPP2 MYOCOS ARMCX5-GPRASP2 CSAG3 MROH5 SYCP2 KLHL34 CYP2A13 DGAT2L6 C11orf52 PEAR1 ANKRD63
KLF9 ALDH3B1 RSPH10B CCDC73 EPHA10 ITGB3 IP6K3 GABRR1 CLEC4G CCDC177 SPINK9 NLRP14 SIDT1 ZNF747 AFAP1L2 ADGRA2 ASIC2 PLA2R1 EMC8 TOMM40 TRMT61A DUSP28 SNX22 LRFN3 PPP1R2
S100A10 MEDAG GVQW3 ANO8 HEATR5B ARMC9 HTRA1 RECK KCNJ10 CNR1 CLEC16A SLC39A14 RNF214 LRMDA NCR1 SMPD2 PALLD UAP1L1 CENPO PALB2 DIAPH1 PRKAB2 TMEM213 PEX12 UBXN2B
SEC22A NFX1 C17orf114 SGSH CRHR2 RNLS IL17C KCNG2 KYNU CPM ARG1 SMG1 WIPI2 THBS4 ANK1 RTL8A KPTN BCL2L14 ZNF586 CHAF1A DHCR7 GCN1 DCX MAP3K20 PIGH
HDAC3 USP22 GRM4 RSRC2 GDI1 RNGTT KCNE3
